# BRD-K81142122_STK249718_VCAP_6.0_h_10.0_um

Organism: Homo sapiens
Source: Harmonizome dataset LINCS L1000 CMAP Signatures of Differentially Expressed Genes for Small Molecules
Set type: small molecule perturbation
Association: gene-small molecule associations by differential expression of gene following small molecule perturbation
Measurement: gene expression by L1000 assay

Increased expression (24):
- VTCN1 (V-set domain containing T cell activation inhibitor 1)
- COL11A1 (collagen type XI alpha 1 chain)
- EFEMP1 (EGF-like fibulin extracellular matrix protein 1)
- ADH1B (alcohol dehydrogenase 1B (class I), beta polypeptide)
- HSPA6 (heat shock protein family A (Hsp70) member 6)
- ALDOB (aldolase, fructose-bisphosphate B)
- ATF3 (activating transcription factor 3)
- HLA-DQA1 (major histocompatibility complex, class II, DQ alpha 1)
- POSTN (periostin)
- PPP1R15A (protein phosphatase 1 regulatory subunit 15A)
- REG1A (regenerating family member 1 alpha)
- SGK1 (serum/glucocorticoid regulated kinase 1)
- H2BC8 (H2B clustered histone 8)
- STC1 (stanniocalcin 1)
- KANK1 (KN motif and ankyrin repeat domains 1)
- CCN2 (cellular communication network factor 2)
- GADD45B (growth arrest and DNA damage inducible beta)
- ID4 (inhibitor of DNA binding 4)
- NR3C1 (nuclear receptor subfamily 3 group C member 1)
- HLA-DQB1 (major histocompatibility complex, class II, DQ beta 1)
- TUSC3 (tumor suppressor candidate 3)
- ITGBL1 (integrin subunit beta like 1)
- AZGP1 (alpha-2-glycoprotein 1, zinc-binding)
- FOSB (FosB proto-oncogene, AP-1 transcription factor subunit)

Decreased expression (20):
- MYC (MYC proto-oncogene, bHLH transcription factor)
- DAG1 (dystroglycan 1)
- CBR3 (carbonyl reductase 3)
- CCL20 (C-C motif chemokine ligand 20)
- TARP (TCR gamma alternate reading frame protein)
- PPP2R3C (protein phosphatase 2 regulatory subunit B''gamma)
- RPS11 (ribosomal protein S11)
- TGM2 (transglutaminase 2)
- NKX3-1 (NK3 homeobox 1)
- 1060P11.3
- MICAL2 (microtubule associated monooxygenase, calponin and LIM domain containing 2)
- RAMP1 (receptor activity modifying protein 1)
- DLK1 (delta like non-canonical Notch ligand 1)
- CPD (carboxypeptidase D)
- PLA2G2A (phospholipase A2 group IIA)
- UGCG (UDP-glucose ceramide glucosyltransferase)
- ABHD2 (abhydrolase domain containing 2, acylglycerol lipase)
- FN1 (fibronectin 1)
- BEX3 (brain expressed X-linked 3)
- ACP3 (acid phosphatase 3)
